Gene set: AREG
Organism: Homo sapiens
Source: Harmonizome dataset LINCS L1000 CMAP CRISPR Knockout Consensus Signatures
Set type: gene perturbation
Association: gene-gene associations by differential expression of gene A following perturbation of gene B
Measurement: gene expression by L1000 assay
amphiregulin. The protein encoded by this gene is a member of the epidermal growth factor family. It is an autocrine growth factor as well as a mitogen for astrocytes, Schwann cells and fibroblasts. It is related to epidermal growth factor (EGF) and transforming growth factor alpha (TGF-alpha). The protein interacts with the EGF/TGF-alpha receptor to promote the growth of normal epithelial cells, and it inhibits the growth of certain aggressive carcinoma cell lines. It also functions in mammary gland, oocyte and bone tissue development. This gene is associated with a psoriasis-like skin phenotype, and is also associated with other pathological disorders, including various types of cancers and inflammatory conditions. [provided by RefSeq, Apr 2014] (NCBI Entrez Gene Database, 374)
Link: https://ncbi.nlm.nih.gov/gene/374

Increased expression (250):
DNAJA3, FGFR3, PRDX2, AQP3, CXCL14, TMSB15A, BEX1, CA2, NELL2, PRKAR2B, RPS4Y1, PLAT, LGALS13, IL7R, CDKN2C, HBB, TMT1A, IMPA2, NRGN, SELENOW, RPA3, TNC, BIRC5, NPY1R, NETO2,
GGH, NVL, SMC1A, POLE2, DHFR, TFDP1, CCNE2, RTN1, MDFIC, OIP5, NCAPD3, NTS, EIF5A, FOXM1, LYZ, GINS1, CCNF, WNT5A, OLFM1, CCNA2, MYBL1, LCP1, SUB1, SDC2, LIG1,
PRC1, ADAT1, DCK, ICMT, LORICRIN, ADI1, TMX1, FASN, HNRNPL, SLC2A4RG, SNRNP25, PRKDC, PTPRZ1, NRN1, RNASEH2A, CBR3, CEP15, HNRNPA3, KIF20A, FANCI, HSD11B1, TFPI, DMD, EPHB2, NMU,
LMNB1, PTPRN2, HEY1, DEK, DCXR, PITX1, DEGS1, HSPA13, CASP1, PLK1, CDCA4, SSBP2, NCAPG2, ADCY1, DPYSL3, KIF4A, ASH2L, TRMT5, SLC35A5, THBS1, HAT1, PECR, HADHA, CDCA3, S100A2,
ADORA2B, KRT2, SLC22A4, PCSK1, CXADR, RCN2, STMN2, ALDOA, MCM5, DLGAP5, CKAP2, VBP1, NANOG, EMP2, TMEM38B, ASF1B, CASP2, SLC37A4, CRIP2, CHN1, DEPDC1, PLPBP, EIF4E, HMMR, NUDT21,
TDP1, NUP107, COL4A5, HELLS, SIVA1, FCER1A, C9orf40, KIF18B, F3, DPYD, PRIM1, KLRB1, HOXB5, IDH2, HMGN1, TMEM14B, NEIL3, XPO7, IFRD2, DDX21, ADO, UBR7, DIRAS3, CCKBR, ITGAE,
PRMT2, FBXO5, KLHDC3, NPTX1, CD36, NPM3, ATP1A2, FANCG, RAD54B, PAFAH1B3, PLN, DTYMK, HMBS, INSM1, CNR1, GAS1, RFC3, NLGN4X, CDC7, SRRM1, FADS1, NHS, PRKD3, ITGB3BP, SKIC8,
TYRP1, SPC25, TMEM45A, FBL, LEPROTL1, MANSC1, SFRP1, B3GNT1, HMGB2, CHP2, PLP1, SLC25A15, MTHFD1, ASPM, COPS4, MAD2L1, AK4, ARL6IP1, RMI1, RUVBL1, L1CAM, CYCS, PKIA, KRT10, ADH1C,
CALR, FOXF1, SEC23A, LIN28A, CGRRF1, TFF3, CRYZ, RTN2, SLC4A4, H2AZ2, RAD51AP1, HYOU1, HMGN5, TXNDC9, ENO2, MATN2, TMED7, ALPL, SDC1, ACAT2, SELENBP1, VANGL1, MCM2, SV2B, PAM16,
ANOS1, DDR2, DCTN4, FCGBP, CSK, CHEK2, TROAP, SAMSN1, NUCKS1, HAL, PIMREG, HILPDA, ACSBG1, FBP1, PPBP, SHOX2, RBM3, MTARC1, MYBL2, HDAC3, RGS1, L1TD1, CA9, ETS2, AP2S1

Decreased expression (247):
IFI27 HSPB1 HSPA1A LTF CDKN1A XIC NFATC3 INPP4B APOD CHAC1 MMP7 KRT14 CCN2 AMDHD2 AKAP12 MX1 KLK11 HMOX1 RELB LCN2 H2BC12 DKK1 ALDH1A1 BIK PLK2
H2BC5 KLHL24 RRAGD KRT19 RRAGC INHBA GEM ZBED2 ASNS TIPARP TPD52L1 ISG15 LAMC2 SOX4 CXCL13 S100A11 KLK10 SERPINB2 NUPR1 CYP1B1 UBE2L6 GNA11 IL32 ASS1 SCGB2A2
USP18 SMURF2 SLC2A6 BTG1 RND3 KMT5B TAX1BP3 POU2AF1 CXCL5 DCN CYP24A1 MGP JMJD1C YBX3 ZKSCAN1 IFIT1 TNFRSF10B SQSTM1 IRF9 CUX1 IER5 ECM1 GPRC5A SCGB1D2 MYB
GALNT3 ZMAT3 HERC6 KDELR3 PLAAT3 AREG SPATS2L CRYAB H2AC6 ATF3 TRIB3 NRCAM SAT1 DMTF1 BAX STC2 TARS1 CXCL1 EFHD1 USP47 GCNT3 SLC12A7 OSR2 CEL GADD45A
FHL2 MED13 CSRP3 ANXA3 S100P AGR2 DNAJB2 FXR1 PTK2B LRP4 WIPI1 IFIH1 PERP TIMP1 AKAP8L KRT7 SLC38A1 QPCT SLC39A4 MID1 IFI44L PRSS23 IGFBP4 FGB HSPA2
GABRP IFI35 CLDN3 NT5C2 TPSAB1 NEU1 CALCOCO2 CXCL8 TM4SF1 MYOF ISLR WASL TP53I3 SOX9 CFB FRMD4B ANO1 PEG10 HGD RFTN1 TNFAIP2 CTSK SSX1 SOBP DNAJB1
TNFAIP3 FNDC3B CLDN7 EGR1 ABAT ATF7IP ANXA1 SFRP4 BMP2 HTATIP2 FGG STAT1 IRF7 TTC39A MAGED1 RALA BCL2L1 HTR2B C1S SPATA20 RND1 AZGP1 JAG1 HSPH1 ISG20
SULT1C2 PENK COMP CTBP2 PALLD RIGI AEBP1 SRPX ARID4B OLFML2B SAMD9 RRBP1 JAK1 RBM47 VGLL4 OGA SLC18A1 ADAMTS5 TRIM22 CSTB BBC3 RNF167 MZB1 NPC1 MXRA5
PLEKHF1 VTCN1 DYNLL1 GPNMB G0S2 ACTA1 AKAP9 HOMER1 MMP14 PARP12 TCN1 AMOTL2 SERPINE1 MAP1LC3B TENT5A ARHGEF3 NFKBIE THBS2 CTSZ PPP1R15A NFKBIA SMAD7 CHST15 FUCA1 ALOX5AP
PPFIA1 CDK5RAP3 IGF1 CLEC11A CCL20 LIF CTSL PROM1 IGF2R POLDIP2 AK1 MYO1E CALB1 TAP1 GALNT1 ACTA2 DUSP5 IFIT3 ATF4 ZC3H12A LAMA2 DNMBP
